# CPC003 PC3 24H-puromycin dihydrochloride-10.0

Organism: Homo sapiens
Source: Enrichr library LINCS L1000 Chem Pert
Set type: genes differentially expressed after treatment with a drug or compound
Resource: https://clue.io/

Up-regulated or higher (159):
B4GALT6 CACNG4 RGS5 BCL2L14 CACNA2D3 PLXNA1 PCM1 ZWINT CBL MPIG6B C5 CNTN1 PODXL FHIP2B UBAP2L CSF3R RFX1 PLXDC1 SLC29A1 SGSH MAP2K2 PKLR GTF2F1 RITA1 HERC6
VWA7 DCTD CFH JUN STIMATE CYP46A1 CPT1A PKP3 POLD4 MAP3K7 CASP1 ZNF586 RFPL2 TLCD3A ALDH3A2 ETV2 BAP1 TKFC DYNLT1 MPC2 EZH1 DOCK6 IGHM RAB2A EML3
RABL6 ADAMTSL3 CCDC25 SLC22A1 SLC35A1 RTCB HEG1 ALOX15 EPOR ERLIN1 FAH R3HDM4 CACNA1B FBXL12 CALM3 COL1A2 LONP2 DAG1 SPPL2B CZIB EDEM3 CDHR1 ASRGL1 TFPI ATN1
DPM2 SOX11 WASHC3 HIVEP1 DICER1 SNCA DDX28 FSCN1 HFE AOC4P IRS4 AKAP8L LOXL1 TRAPPC11 ADD1 AK1 NPEPL1 HNF4G RPL18 GOLGA1 LIMCH1 SLC27A3 UBE2C ATP6AP2 CLEC16A
ATP2B2 SMC1A HNRNPDL APOE ANXA4 SSBP2 GLUD1 TRIM13 KIF5C MARCKS CACNA2D2 TAF4 PUDP HINT1 NCR3 EYA1 NREP KCNK1 FLOT1 ELAC2 AKR1B1 DIXDC1 RPA1 POU5F1P4 CACNA1D
POLR2B ADH5 ARID1A SPACA9 PLSCR2 DNAJC24 ESR1 UBQLN2 ADIPOR1 COX7C MELK DLEU2 AURKA CAT PLXNB1 CILP BBX ADCYAP1 CANX MAIP1 GHITM BEX4 CYP2R1 COPS7A GRID2
ZWILCH MNAT1 PHGDH ARID5A FHL2 MAPKAPK5-AS1 CCL25 PTK2B DSG2

Down-regulated or lower (179):
AAGAB, ACAA2, ACSBG1, ACTB, ADAM17, ADAM5, ADM, AFF1, AFM, AKR1C1, AKT3, ALDH7A1, ALDH9A1, ALDOA, ALG12, AMACR, AMD1, AMH, ANAPC5, ANGEL2, ANK2, ARHGAP25, ARHGAP35, ARHGDIB, ARID4B,
ART3, ASAP2, ASAP3, ASB1, ASB4, ASMT, ATP6V0A1, ATP6V1D, ATRX, AURKA, BAD, BBS10, BCAR3, BCKDHB, BHLHE40, BTG2, BTN3A1, C10orf95, C2CD2, CACNA1I, CACNB1, CADM4, CALD1, CAPNS1, CAPRIN1,
CARMIL1, CASKIN2, CCDC15, CCDC33, CCDC40, CCDC92, CCL19, CCL5, CD164, CD33, CD40, CD47, CD7, CD84, CDC14B, CDC16, CDKN1C, CDKN2D, CDX1, CEACAM3, CENPA, CEP85, CEP97, CES3, CHIC2,
CHKB, CHN2, CHRNG, CLDN18, CLEC1B, CLPP, CMA1, CNOT7, COL19A1, COPB2, COPZ1, CPNE6, CR2, CROCCP3, CRYZ, CYP1A1, CYP51A1, DAXX, DCAF6, DCP1A, DEGS1, DICER1, DUSP3, EFNA4, EHMT1,
EIF2B3, EPHA3, ERBB2, ESRRA, EVA1B, FAM149A, FAM50A, FBXO11, FDFT1, FERMT2, FXYD6, GFAP, GGA3, GORASP2, GPATCH3, GPR161, GPRASP3, GTF2A1, GZMK, HACD3, HCN2, HESX1, HIF1A, HLA-DMA, HNF4A,
HNRNPH2, HNRNPH3, HPGDS, HR44, ID4, IDH1, IDH2, IDH3A, IFT122, IGF2BP2, IKBKB, ILK, INTS3, KIAA0753, KIF14, KIFBP, KLRD1, KYAT3, LAGE3, LINC00574, LINC01565, LSR, LYRM1, MAP3K12, MFSD1,
MISP, MOG, MTCL1, NIBAN1, NRSN2, NUP133, OXCT1, P2RY13, P2RY14, P2RY2, PAICS, PLEKHH3, PPY, PSME2, PSMG1, RAC2, RBCK1, SH3BP5, SLC25A5, SRC, STAT5B, STX4, TGFBR2, TIMM17B, TRIM2,
ULK2, USP22, ZNF862, ZSCAN16
